Set: 3243A Pro-Atherogenic Melas Ips GSE127478 1
Species: Homo sapiens
Database: Enrichr library RNAseq Automatic GEO Signatures Human
Study: GSE127478
Set type: genes differentially expressed between conditions of a GEO RNA-seq study

Up-regulated or higher (250):
RP11-424C20.2, TANGO6, TOR3A, POLD2, MGMT, EIF2B3, TMEM237, RABIF, SF3B4, MRPL24, SNRPB, PCDHGA6, TEDC1, DPCD, PIP5K1A, TXNRD2, FASN, TRBV12-4, SYNCRIP, NECTIN1, MRTO4, C8orf48, ZNF559, PHB1, CALM1,
PEA15, POGK, KBTBD11, PUF60, VPS72, GEMIN5, TUBB2A, TRIM46, RRP36, AL513523.2, GYS1, POP7, TMEM150C, SNRNP25, SPDL1, ISG20L2, KRTAP2-3, RP3-461F17.3, UCK2, HSPBP1, MRPL9, METTL13, CYB5D1, THEM4, TUBA1B,
GDAP1, GPATCH4, HRAS, RUVBL1, CDKN2B, TUBB, PSMG3, GTF3A, BCL7C, PSMB6, CCT5, CRACR2A, ANAPC7, LDHA, ITPRIPL1, SACS, TUBB6, EMB, SLC22A4, NRGN, KATNB1, PSMD2, ARHGAP22, MCM6, FAM167A,
FKBP3, CD320, FAT1, SPTAN1, XYLB, UAP1, GPRIN1, BCHE, LRRIQ1, MYORG, SLC45A3, DIAPH1, FABP5, EEF1E1, TCP1, CMAHP, PTCHD3P1, PTGS2, DARS2, ESX1, MLLT11, SERPINB7, LPL, INA, ATAD3A,
ENSA, ABL2, PPM1G, ASL, HBEGF, MYBL1, NME7, NEFH, RFX8, SCAMP5, THOP1, TUBB3, PIN1, NPDC1, SLC2A6, CFL1, HNRNPM, CCT6A, FARSB, SERPINB8, COX20, SOD3, ST6GAL2, DCTPP1, IGSF8,
NHP2, HSPH1, IRAK1, NTM, S100A11, ADISSP, PNP, IDI1, SELPLG, MVD, SCNM1, PRKCH, PGP, CPPED1, NUTF2, BOP1, FDPS, CDCA4, TUBA1C, STMN1, SPA17, RUVBL2, IPO4, ACAT2, VCAN,
RP11-174O3.3, EBP, TXNDC17, LSS, COP1, FLAD1, ZDBF2, SH3KBP1, PRKDC, SPRED3, NUDT19, PSMC3, TPM3, SFT2D2, MMAB, OCIAD2, S100A16, TOMM40L, YWHAH, ILF2, DYNC2I2, HSP90AA1, PDF, CCT2, JPT2,
NUDC, CHD1L, HDGF, MRPS21, RPS26, DNAAF5, DTD1, GRWD1, KNSTRN, IPO9, IFT56, MYL6, MRPL15, JPT1, POLR3C, CFAP298, PCDHB2, MYO19, TXNDC9, RAB36, DTYMK, RANGAP1, CFAP46, SNAPIN, FABP5P7,
STIP1, CCT3, GNAZ, TUBA1A, PRSS3, EIF5A, VASP, DCBLD1, RBM8A, COPS3, MVK, BANF1, FDFT1, PRPF3, TBXA2R, PRMT5, ZC4H2, RAN, EBNA1BP2, THBS1, CYP51A1, PSMD4, AL513523.1, DNMT1, GFUS,
CACYBP, PAQR4, GTF3C6, PYCR3, OXSR1, CACNA2D3, AGTR1, SMG7, DNMBP, ACBD6, RRP15, TUBG1, TBCB, HMGCR, TMEM204, NAXE, PMVK, S100A6, CBX2, PRELID1, PPP1R14B, NME1, TUBB4B, PRCC, NSL1

Down-regulated or lower (250):
ABCA7, ABCC3, ABCC5, ABCC6, ABCC6P1, ACADS, ACSF2, ACSL5, ACTMAP, ADAM11, ADAM33, ADAMTSL4, ADAMTSL5, ADCY9, AHR, AHSA2P, AL034550.1, ALDH3B1, ANKDD1A, ANKRA2, ANKRD33B, ANKZF1, AOC3, AP1G2, APOC1,
APOOL, AQP3, ARHGEF17, ARRB1, ASAH1, ASIC1, ATG16L2, AUH, BAALC, BACH1, BCL6, BIRC3, BLVRB, BMS1P13, BSG, BTAF1, BTN3A3, C1QL1, C2, CBX7, CCDC159, CCDC40, CCNG1, CCNI, CEBPD,
CEP85L, CERT1, CFB, CHAD, CHKA, CHPT1, CKMT1B, CLK1, CLK4, COL9A2, CPD, CPEB3, CREBRF, CREBZF, CRELD1, CTSO, CYB5A, CYBRD1, CYP1A1, CYP27A1, DBP, DBT, DDX3Y, DDX60, DNAJB2,
DRAM2, ECH1, EIF4A2, EPAS1, ERMP1, ETS1, FAM135A, FAXDC2, FBLN1, FKBP9, FNIP1, FOXF2, FOXO6, FTL, GATAD1, GCC2, GFOD3P, GLB1, GOLGA8N, GPD1L, GPR146, GPX3, GSDMB, GSTM2, GUCY2EP,
HAP1, HDAC5, HLA-E, HSD17B11, HSD17B4, HSDL2, HSF4, HTR2B, IGBP1, IRF2, ISM2, ITM2B, JAZF1, JDP2, KCNE3, KIZ, KLHL24, KNG1, LETMD1, LMBR1L, LMNTD2, MAPK8IP3, MAST3, MEIS3, MIB2,
MKNK2, MRC2, MST1, MST1P2, MTRNR2L1, MTRNR2L12, MTRNR2L6, MTRNR2L8, MTSS2, NAALAD2, NAPB, NECAB3, NINJ1, NR1D2, NR1H4, NR2C1, NUPR1, ORAI3, OSBPL10, OVGP1, PAN2, PANX2, PAPLN, PARP14, PCGF5,
PCMTD1, PEX6, PGAP6, PGF, PHC3, PHYKPL, PIGL, PKD1L2, PKIG, PLAGL1, PLIN1, PLIN2, PNISR, PNRC1, PPARA, PPIC, PPP1R3B, RAB11FIP1, RAB11FIP3, RAB42, RAP2A, RARRES1, RASL10B, RASL11A, RBL2,
RGL3, RICTOR, RMND5A, RP11-211G3.2, RP11-216L13.17, RP11-5A19.5, RPS4Y1, RRAGD, RRP7BP, SAA1, SAT1, SAXO4, SERINC5, SERPINF2, SIMC1, SMAD6, SMARCD3, SMIM1, SMIM14, SNTA1, SNX30, SOD2, SOX5, SPIDR, SQSTM1,
ST6GALNAC6, STARD10, STAT2, STAT5A, STRCP1, SYNM, TBKBP1, TCIRG1, TFAP2E, TLE2, TLR3, TLR9, TMC8, TMEM132C, TMEM140, TMEM141, TMEM178A, TMEM245, TMIGD2, TPP1, TRIM4, TRIM63, TRIP10, TTC17, TVP23C-CDRT4,
UAP1L1, UBA7, USP49, VEGFB, WDR86, WHAMM, WHAMMP2, WHAMMP3, ZC3H6, ZFP36L1, ZKSCAN8, ZNF277, ZNF429, ZNF493, ZNF506, ZNF540, ZNF585A, ZNF626, ZNF664, ZNF675, ZNF681, ZNF717, ZNF737, ZNF83, ZNF85
